Organism: Mus musculus (genes given as human orthologs)
Source: Harmonizome dataset GEO Signatures of Differentially Expressed Genes for Gene Perturbations
Set type: gene perturbation
Association: gene-gene associations by differential expression of gene A following perturbation of gene B
Measurement: gene expression by microarray

Increased expression (240):
ABCA6 ABCE1 ACAT2 ACO2 ACSF3 AFAP1 ALDOC ALG8 ALOX15B AMMECR1L AP1M1 API5 APOE ARNT2 ASTN1 ATF5 ATG2B ATP5MC3 ATP5PD ATP6AP1 ATP6V0C ATP6V1G2 AURKB B3GNT1 BASP1
BEX3 BTBD10 CALY CAPN15 CARF CBFB CCT5 CCT6A CD163 CDC42SE2 CEP97 CHST15 CLPTM1L CNOT4 COP1 COPZ1 CORO1C COX6B1 COXFA4 CST3 CYP2C8 DMTN DMWD DMXL2 DNAJB2
DPY30 DSTN DTX3 EDARADD EED EEF1A2 EFNB1 EIF3G ELP5 ENG FAM135A FANCC FCF1 FJX1 FLYWCH1 FMR1 GABRB1 GCSH GLRX GLRX3 GPX4 GRK2 GRM3 GRPEL2 GTF3A
HARS1 HIGD2A HPRT1 HSBP1 HSD17B3 ICAM5 IGSF21 IL12B IL2 INCA1 ISCU ITM2C JAGN1 KANSL3 KIF20A KITLG KRTCAP2 LIN37 LRP1B LRRC58 MANF MCM8 MCTS1 MED14 MED24
MID1IP1 MORF4L2 MPC1 MRPL10 MRPS6 NALCN NAP1L3 NBAS NCKAP1 NDUFA13 NDUFA8 NDUFV3 NEGR1 NKX2-6 NMNAT2 NNAT NOP9 NOTCH3 NSUN5 OAZ1 OLFM1 OMP OPCML PDHA1 PDXP
PFKM PGAM5 PGK1 PIH1D2 PIP4P2 PKP2 PLA2G7 PLEKHO1 PLXNA2 PNO1 POLD1 PPFIA2 PPIA PPIL1 PPOX PPP1R14C PPP1R15B PPP1R1C PPP2R1A PPTC7 PRDM5 PRDX5 PRICKLE2 PRKACA PRMT5
PRPF6 PRR9 PRRG1 PSMA6 PSMB2 PSMB6 PTAR1 RAB29 RAB3A RAC3 RAMAC RAMP3 RAPH1 RASD1 RERE RIT2 RMND1 RNASEH2A RNASEL RNPEPL1 ROCK1 RPL10A RPL11 RPL15 RPL18A
RPL36AL RPL38 RPL4 RPL8 RPLP0 RPS12 RPS14 RPS19 RPS26 RPS27A RPS29 RPS8 RSL1D1 RTCB RTL8C RTN1 RTN3 RWDD1 SEC24C SERINC1 SFRP1 SIGLEC9 SLC35B1 SLU7 SNTB1
SOAT1 SRFBP1 SRP68 SRPX ST3GAL1 ST3GAL5 TACC2 TAF4B TAGLN3 TBCB TBPL1 TIMM8B TMA16 TMA7 TMEM106C TMEM160 TMEM216 TMEM50A TMX2 TNS4 TRAF3 TRAPPC2 TSPAN13 TUBB2A TUBB2B
TUSC3 TXNDC9 UAP1 UBE2E1 UQCR11 UQCRC1 VBP1 VCP VWC2 YWHAH ZCCHC9 ZNF208 ZNF354B ZNF398 ZNF703

Decreased expression (233):
CPNE9, SEC22C, GNAT1, HMX1, MARVELD2, VGLL2, ITPA, CLDN2, ULBP1, C1QTNF3, PRL, RNASE10, MBD3L1, SCIN, TNNC2, MTERF2, ACTRT2, SHOC2, TPCN1, OR10A4, AADAC, OLFML1, LRRN2, CDH1, TXK,
ESRP1, TMX3, POLR3G, WDR44, CIRBP, SLC41A2, PQBP1, HRH4, CTRB2, DENND1B, KCND3, TMT1B, AUH, RNF43, RHOD, ABTB1, HBZ, TYW2, EML3, ERCC8, PON1, XKR5, SYT6, VEGFC, ZNF217,
KCNK5, TLR1, TEKT4, FAM76B, AKAP4, SMARCB1, ZNF451, TDRD5, SGMS1, PLG, PDS5A, HNRNPUL2, EIF4EBP1, MEI1, MED29, CYP1A2, CCT4, ZDHHC9, CLDN5, PRIMA1, HAS3, FBXL20, SYNGR4, ZNF750, DKK4,
KCNK16, LY96, AGTR2, TMEM132A, CBFA2T3, HDLBP, MAEL, NEK8, NSL1, STARD8, CALML5, IFI30, WDHD1, TUFT1, KERA, MRPL15, XDH, C5, RFXANK, LIM2, DCUN1D1, UBQLN3, EGFLAM, HS2ST1, ARHGAP21,
GSTM1, LRRC24, CCDC28A, SLC25A41, TREH, OLFML2A, ARHGAP29, SOX30, ATP8B2, TTC36, MRGPRX2, IL9, SLC4A8, COX11, CRYBG1, KRT26, PAN3, NEK1, TNFRSF13B, DNM1L, CTXN3, APBB1IP, CTRL, ITGAM, FYB1,
METTL2A, TCL1A, GK2, IQCK, ZNF536, AGMO, FAM47E, SPAM1, MAEA, TMPRSS13, SERPINB1, SLAMF8, ADAM32, PPP3CB, SERPING1, ABCC2, ARFIP1, ANKRD55, TTC23L, FANCL, IL6, CASP1, IL10, EPHX3, ECSCR,
BHMT, P2RY6, CNN1, HYPK, GRM1, HEATR5A, VAMP8, ATP4A, PIWIL1, ACTR6, RAB8A, AMIGO1, ROBO4, SLC17A3, KRT20, CELA2A, SPRYD4, PYGO2, NXNL2, JADE1, RNASE1, PPP1R14A, PPP1R37, ASXL3, EP400,
DISP3, ADAMTS8, CRABP2, DPPA5, ZNF276, ALAS2, PGC, GCHFR, ALLC, TFAP2E, TNFRSF18, TNFRSF12A, NAPA, POFUT3, DUSP2, ADH5, NR0B2, NFE2, KRT27, ADRB2, EDN2, HSPB9, SOCS6, AMBP, NMUR2,
PPP6C, SUOX, TACSTD2, ITGA3, SERPINA6, PGLYRP2, TCERG1L, PADI1, AK1, ZNF507, KLRG2, HEY2, ADAMTSL4, TPSG1, FGG, FMO1, TNFSF4, ANXA3, OSR2, TP53RK, GAST, CENPI, CHD7, RUSC2, UBE2U,
FAM114A1, RB1CC1, FAH, COBL, PHOX2A, SLC27A4, TENT5C, OCA2

Set: FMR1_KD_GDS4759_333_mouse_E16 primary cortical neuron cultures
Study: GDS4759
Link: http://www.ncbi.nlm.nih.gov/geo/query/acc.cgi?acc=GDS4759
